Gene list: CRCGN010_HEPG2_24H:E18
Species: Homo sapiens
Database: Harmonizome dataset Carcinogenome Chemical Perturbation Carcinogenicity Signatures
Description: 2-methyl-4-oxo-3-(2-propynyl)-2-cyclopenten-1-yl 2,2-dimethyl-3-(2-methyl-1-propenyl)cyclopropanecarboxylate 0.66 um perturbation at 24 h in HEPG2 (Carcinogenome)
Set type: small molecule perturbation
Association: gene-small molecule perturbation associations by differential expression of gene following small molecule perturbation
Measurement: gene expression by L1000 assay

Increased expression (35):
SQOR, STIMATE, CLPX, CARMIL1, PTGS2, UBQLN2, AGL, NOTCH1, EPHB2, ADRB2, PACSIN3, NUDT9, ABHD6, CYCS, MEST, TBC1D10C, TIMM17B, CSK, HAT1, PLSCR3, DCUN1D4, ADGRG1, MCM3, PRR15L, PNKP,
E2F2, MCUR1, CNPY3, ECD, EFNA4, CILK1, SRD5A1, PEX11A, IGFBP6, CBY1

Decreased expression (27):
TLCD3A, CNDP2, GNAS, DUSP6, DHRS7, TRIB3, RPIA, WASHC4, KDM3A, ITFG1, GDF15, FGFR4, CHMP4B, ITGB1BP1, DNAJA3, PLEKHJ1, FBXL12, NGRN, ZNF586, DERA, COG2, ATF7IP2, ID2, DUSP11, TGFB3,
PUF60, FOS
